Organism: Homo sapiens
Source: Enrichr library LINCS L1000 Chem Pert
Set type: genes differentially expressed after treatment with a drug or compound
Resource: https://clue.io/

Up-regulated or higher (37):
ABCC3 ACOX2 AKR1B10 ASS1 ATP11B CD36 CD44 CITED2 COLEC12 CRYBG1 CSNK2A2 FCGBP FHL1 GABRE GALNT12 GOLM1 GYPC ID1 IMPDH2 KCTD12 KLHDC2 MAPKAPK3 MPO PAN2 PRDX2
PRTN3 QARS RAB27A RAB31 RARRES1 SLC35F2 SLC4A4 TBC1D4 TGFBR2 TNFRSF21 TRIM2 WASF1

Down-regulated or lower (85):
SLC2A1, IFI27, GADD45B, TRAF5, ATP1B1, MT1G, MT1M, BIRC3, ATF5, RIGI, QPRT, LGR5, TNS1, CD24, ETS2, MUC1, SORBS2, NNMT, HSPB8, CCN2, CRIP2, BNIP3, MARCKS, AQP3, KLF6,
MCL1, LOC100505650, NAMPT, SIK1, MAGEA3, EDN1, SCGB2A1, GCH1, IL1R2, TFF3, SERPINE1, GBP1, CPB1, ENPP1, VTCN1, MAGEA6, STAT3, KRT17, LIMS1, KRT14, IL6ST, IGKC, MT1F, ORM1, HIGD1A,
HOXB2, TMPRSS3, COMMD10, COL4A5, SCGB1D2, EGLN3, LPIN1, G0S2, GPM6A, STAT1, INHBA, RRAD, ISG20, MFAP5, TACSTD2, IER3, TMEM14A, BHLHE40, FGFR2, OXTR, DMD, RHOB, CXCL10, TAGLN, MICAL2,
CP, SLC30A1, S100P, SESN1, DDX3Y, MFAP3L, ATF3, MGLL, RPS6KA5, SPP1

Gene set: LJP005 HS578T 24H-ruxolitinib-10
